Organism: Homo sapiens
Source: Enrichr library Proteomics Drug Atlas 2023
Set type: proteins whose abundance changes after treatment with a compound
Resource: https://www.nature.com/articles/s41587-022-01539-0

Up-regulated or higher (146):
- ACAT2 (acetyl-CoA acetyltransferase 2)
- ADGRL1 (adhesion G protein-coupled receptor L1)
- ADIRF (adipogenesis regulatory factor)
- AGAP2 (ArfGAP with GTPase domain, ankyrin repeat and PH domain 2)
- AKT1S1 (AKT1 substrate 1)
- ALDOC (aldolase, fructose-bisphosphate C)
- ANGPTL4 (angiopoietin like 4)
- ARID5B (AT-rich interaction domain 5B)
- ATP5F1D (ATP synthase F1 subunit delta)
- ATP5PF (ATP synthase peripheral stalk subunit F6)
- ATP6V0D1 (ATPase H+ transporting V0 subunit d1)
- ATXN7L3B (ataxin 7 like 3B)
- B3GAT3 (beta-1,3-glucuronyltransferase 3)
- B4GALT7 (beta-1,4-galactosyltransferase 7)
- BAG4 (BAG cochaperone 4)
- BCAS2 (BCAS2 pre-mRNA processing factor)
- BRK1 (BRICK1 subunit of SCAR/WAVE actin nucleating complex)
- CACUL1 (CDK2 associated cullin domain 1)
- CALM2 (calmodulin 2)
- CCNQ (cyclin Q)
- CDC37L1 (cell division cycle 37 like 1, HSP90 cochaperone)
- CEMIP (cell migration inducing hyaluronidase 1)
- CHCHD4 (coiled-coil-helix-coiled-coil-helix domain containing 4)
- CLPP (caseinolytic mitochondrial matrix peptidase proteolytic subunit)
- CLTA (clathrin light chain A)
- COMMD8 (COMM domain containing 8)
- COPE (coat protein complex I subunit epsilon)
- COPS4 (COP9 signalosome subunit 4)
- COPZ1 (coat protein complex I subunit zeta 1)
- COQ9 (coenzyme Q9)
- COX5A (cytochrome c oxidase subunit 5A)
- COX5B (cytochrome c oxidase subunit 5B)
- COX6B1 (cytochrome c oxidase subunit 6B1)
- CSTF2 (cleavage stimulation factor subunit 2)
- CYB5B (cytochrome b5 type B)
- CYBA (cytochrome b-245 alpha chain)
- DCTN2 (dynactin subunit 2)
- DCTPP1 (dCTP pyrophosphatase 1)
- DDAH2 (DDAH family member 2, ADMA-independent)
- DDT (D-dopachrome tautomerase)
- DNPEP (aspartyl aminopeptidase)
- DOHH (deoxyhypusine hydroxylase)
- EIF3K (eukaryotic translation initiation factor 3 subunit K)
- EIF4EBP2 (eukaryotic translation initiation factor 4E binding protein 2)
- ERH (ERH mRNA splicing and mitosis factor)
- ETAA1 (ETAA1 activator of ATR kinase)
- FAAH (fatty acid amide hydrolase)
- FAM162A (family with sequence similarity 162 member A)
- FAM177A1 (family with sequence similarity 177 member A1)
- GATC (glutamyl-tRNA amidotransferase subunit C)
- GCSH (glycine cleavage system protein H)
- GINS2 (GINS complex subunit 2)
- GLRX (glutaredoxin)
- HAUS1 (HAUS augmin like complex subunit 1)
- HAUS7 (HAUS augmin like complex subunit 7)
- HGH1 (HGH1 cochaperone)
- HYPK (huntingtin interacting protein K)
- IGFBP3 (insulin like growth factor binding protein 3)
- JPT1 (Jupiter microtubule associated homolog 1)
- KIAA0232 (KIAA0232)
- LAMTOR1 (late endosomal/lysosomal adaptor, MAPK and MTOR activator 1)
- LGALS1 (galectin 1)
- LGALSL (galectin like)
- LOXL2 (lysyl oxidase like 2)
- LSM11 (LSM11, U7 small nuclear RNA associated)
- MAPK8 (mitogen-activated protein kinase 8)
- MCFD2 (multiple coagulation factor deficiency 2, ER cargo receptor complex subunit)
- METTL22 (methyltransferase 22, Kin17 lysine)
- MFAP3 (microfibril associated protein 3)
- MIEF2 (mitochondrial elongation factor 2)
- MPC2 (mitochondrial pyruvate carrier 2)
- MRPL12 (mitochondrial ribosomal protein L12)
- MRPL50 (mitochondrial ribosomal protein L50)
- MTPN (myotrophin)
- MXRA7 (matrix remodeling associated 7)
- MYH15 (myosin heavy chain 15)
- MYL6 (myosin light chain 6)
- NAA20 (N-alpha-acetyltransferase 20, NatB catalytic subunit)
- NAXE (NAD(P)HX epimerase)
- NDRG1 (N-myc downstream regulated 1)
- NENF (neudesin neurotrophic factor)
- NFU1 (NFU1 iron-sulfur cluster scaffold)
- NQO1 (NAD(P)H quinone dehydrogenase 1)
- NUCB1 (nucleobindin 1)
- NUP62 (nucleoporin 62)
- PACS2 (phosphofurin acidic cluster sorting protein 2)
- PCBD1 (pterin-4 alpha-carbinolamine dehydratase 1)
- PCSK9 (proprotein convertase subtilisin/kexin type 9)
- PEX19 (peroxisomal biogenesis factor 19)
- PEX5 (peroxisomal biogenesis factor 5)
- PFDN1 (prefoldin subunit 1)
- PFDN5 (prefoldin subunit 5)
- PFKFB1 (6-phosphofructo-2-kinase/fructose-2,6-biphosphatase 1)
- PFKFB4 (6-phosphofructo-2-kinase/fructose-2,6-biphosphatase 4)
- PGLS (6-phosphogluconolactonase)
- PGRMC1 (progesterone receptor membrane component 1)
- PIGQ (phosphatidylinositol glycan anchor biosynthesis class Q)
- PIWIL2 (piwi like RNA-mediated gene silencing 2)
- PLOD2 (procollagen-lysine,2-oxoglutarate 5-dioxygenase 2)
- PMF1 (polyamine modulated factor 1)
- POLR2I (RNA polymerase II subunit I)
- POLR2J (RNA polymerase II subunit J)
- POLR2L (RNA polymerase II, I and III subunit L)
- PPP2CA (protein phosphatase 2 catalytic subunit alpha)
- PPP3R1 (protein phosphatase 3 regulatory subunit B, alpha)
- RAD23B (RAD23 nucleotide excision repair protein B)
- RCOR2 (REST corepressor 2)
- RPE (ribulose-5-phosphate-3-epimerase)
- RPLP1 (ribosomal protein lateral stalk subunit P1)
- RPLP2 (ribosomal protein lateral stalk subunit P2)
- RTRAF (RNA transcription, translation and transport factor)
- S100A10 (S100 calcium binding protein A10)
- S100A6 (S100 calcium binding protein A6)
- SCD (stearoyl-CoA desaturase)
- SF3B5 (splicing factor 3b subunit 5)
- SGTA (small glutamine rich tetratricopeptide repeat co-chaperone alpha)
- SKP1 (S-phase kinase associated protein 1)
- SP100 (SP100 nuclear body protein)
- SPC24 (SPC24 component of NDC80 kinetochore complex)
- SRI (sorcin)
- SULT1C2 (sulfotransferase family 1C member 2)
- TCP11L1 (t-complex 11 like 1)
- TESC (tescalcin)
- TIMCC (TIM double twin CX3C motif chaperone)
- TLE5 (TLE family member 5, transcriptional modulator)
- TMSB10 (thymosin beta 10)
- TNNC2 (troponin C2, fast skeletal type)
- TOMM5 (translocase of outer mitochondrial membrane 5)
- TPM2 (tropomyosin 2)
- TRMT112 (tRNA methyltransferase activator subunit 11-2)
- TXN2 (thioredoxin 2)
- UBE2G2 (ubiquitin conjugating enzyme E2 G2)
- UBE2NL (ubiquitin conjugating enzyme E2 N like (gene/pseudogene))
- UBQLN1 (ubiquilin 1)
- UBQLN2 (ubiquilin 2)
- UCHL5 (ubiquitin C-terminal hydrolase L5)
- UQCRH (ubiquinol-cytochrome c reductase hinge protein)
- XTBD1 (XRN2 binding domain containing 1)
- YAP1 (Yes1 associated transcriptional regulator)
- ZBTB44 (zinc finger and BTB domain containing 44)
- ZC3H12A (zinc finger CCCH-type containing 12A)
- ZNF185 (zinc finger protein 185 with LIM domain)
- ZNF385B (zinc finger protein 385B)
- ZNF394 (zinc finger protein 394)
- ZNF627 (zinc finger protein 627)
- ZNRD2 (zinc ribbon domain containing 2)

Down-regulated or lower (144):
ACOT13 ADCY10 ALG5 ALMS1 ANKRD12 ANO8 ARHGAP23 ARHGEF3 ARID3A ARSK ATG2B ATP1A4 AXIN2 AZGP1 AZIN1 BAIAP2 BRCA1 C2CD3 CBR1 CBX3 CCDC102A CCNI CENPP CEP152 CHMP3
CIAO3 CLCN3 CMC1 CNTNAP3 COL7A1 CWF19L2 DERL1 DGKE DISP1 DNAH8 EME1 EPHA1 EWSR1 FAM241A FCHO1 FKBP1A FSD1L FUNDC1 GCH1 GHDC GINM1 GPANK1 GPRC5C HACD2 HM13
ITPRIPL2 KAZN KIF21A KLF13 KLHDC10 KLHDC2 KLHL26 LATS2 LEPROTL1 LIPE LMCD1 LRRC14 LYRM2 MAP3K1 MAP3K20 MCM10 MGAT4B MIIP MREG MRPS18C NAAA NDUFAF6 NEIL3 NEU3 NFE2L1
NKAP OBSL1 OTUD7A PET100 PEX7 PHLDB3 PLD6 PLEKHA8 PLPP2 PLPP3 PPP1R15B PRDM15 PRELID1 PRELID3B PTPRK PUS10 QSOX1 RAB12 RAP1B RNF135 RNF166 RPS6KB2 RPS6KC1 RTL6 SATB1
SH3BGRL2 SIRT2 SIRT7 SLC20A1 SLC25A21 SLC49A4 SLC6A6 SLC9B2 SNRPF SNX29 SOCS6 SPHK2 ST13 STYX SYTL1 THBS1 TIGD2 TLE4 TLR9 TMC7 TMCO6 TMEM177 TMEM200A TMEM205 TMEM242
TMEM63A TMEM68 TNFAIP1 TP73 TTLL4 UBXN1 UROS USP19 VAMP4 WBP4 WRAP73 ZBTB45 ZC3HAV1 ZNF460 ZNF587B ZNF624 ZNF669 ZNF711 ZNF777

Gene set: p-Tolylboronic Acid
